CPC006 NCIH1694 6H-vorinostat-11.1
Homo sapiens, Enrichr library LINCS L1000 Chem Pert

Set type: genes differentially expressed after treatment with a drug or compound
Resource: https://clue.io/

Up-regulated or higher (131):
ELP4 CLU ADCYAP1 DYNLT3 CLASP2 NRXN2 HTR3A CCNA1 PATJ TANC2 ACOX1 ALMS1 HMGXB4 PTPRF GHR ARHGDIA POU3F2 ATXN2L CEP97 NBR1 FMO5 FGF8 P2RY14 CLEC16A IKBKB
DTX2 ARF3 ITGA8 IDH3A GRB10 ALDH1A3 COX7C ARIH1 ABCD3 DPM2 MAP3K4 EFR3B CHRDL1 WDR7 CDC40 RBCK1 KAT7 ABCA6 SLC17A7 ATP6V0E1 VCAM1 REEP4 LILRA6 C2orf68 ABCA5
CLN8 KCNA2 CEP57 PRKCI DIPK2B SMYD3 GADD45A FBXO24 CACNB2 CCHCR1 CEP72 MEIS3P1 KCNJ12 RPS6KA1 CDK13 ETAA1 AP1S1 BTN2A2 NCR3 GINS3 CEP104 NASP IFNW1 DPF2 P2RY2
CFH ITCH DAG1 ST8SIA3 PTPN21 ZNF83 WASHC3 IDH3G ZNF821 PIK3R3 SOS2 NRP1 MARS1 FRS2 EIF2B3 MTMR7 HSPH1 PRPF18 PTMA WSB1 APOC1 RAB11B DDX31 APOE CD7
TCP11L1 DNMT3L CCR9 ITGB5 ALG12 ULK2 RAB3GAP2 CD4 C1orf35 AIRIM ADAMTS8 TALDO1 CLCN4 BRD3OS IGKC NPEPL1 CAPRIN1 ACTL7A PPP2R5D NPRL3 AKR1C2 XK ACKR4 WWC2 MAP2K2
TAOK2 MCOLN1 LTBP4 ZNF362 CD93 ALDH7A1

Down-regulated or lower (107):
- GTPBP4 (GTP binding protein 4)
- ELF5 (E74 like ETS transcription factor 5)
- ITGA2 (integrin subunit alpha 2)
- BTC (betacellulin)
- FGFR1 (fibroblast growth factor receptor 1)
- EIF4A1 (eukaryotic translation initiation factor 4A1)
- ARHGAP15 (Rho GTPase activating protein 15)
- SLC25A16 (solute carrier family 25 member 16)
- TPD52L2 (TPD52 like 2)
- ATP6V0C (ATPase H+ transporting V0 subunit c)
- OXA1L (OXA1L mitochondrial inner membrane insertase)
- PRB1 (proline rich protein BstNI subfamily 1)
- KHDC4 (KH domain containing 4, pre-mRNA splicing factor)
- ILRUN (inflammation and lipid regulator with UBA-like and NBR1-like domains)
- DMP1 (dentin matrix acidic phosphoprotein 1)
- RPAP1 (RNA polymerase II associated protein 1)
- ATG9A (autophagy related 9A)
- KCND3 (potassium voltage-gated channel subfamily D member 3)
- PUM2 (pumilio RNA binding family member 2)
- GNPDA1 (glucosamine-6-phosphate deaminase 1)
- DMAC2L (distal membrane arm assembly component 2 like)
- MTFR1 (mitochondrial fission regulator 1)
- BCL2L1 (BCL2 like 1)
- BCAT2 (branched chain amino acid transaminase 2)
- DAXX (death domain associated protein)
- CLN3 (CLN3 lysosomal/endosomal transmembrane protein, battenin)
- HMG20B (high mobility group 20B)
- RAB11FIP2 (RAB11 family interacting protein 2)
- RFX5 (regulatory factor X5)
- ATXN7L1 (ataxin 7 like 1)
- DNAH17 (dynein axonemal heavy chain 17)
- DNAJC4 (DnaJ heat shock protein family (Hsp40) member C4)
- DEGS1 (delta 4-desaturase, sphingolipid 1)
- EGR1 (early growth response 1)
- TRMT5 (tRNA methyltransferase 5)
- NOC2L (NOC2 like nucleolar associated transcriptional repressor)
- ALX3 (ALX homeobox 3)
- HIKESHI (heat shock protein nuclear import factor hikeshi)
- HNF4A (hepatocyte nuclear factor 4 alpha)
- FAM162A (family with sequence similarity 162 member A)
- GLOD4 (glyoxalase domain containing 4)
- ADM (adrenomedullin)
- NOSIP (nitric oxide synthase interacting protein)
- ANKRD12 (ankyrin repeat domain 12)
- BEND5 (BEN domain containing 5)
- STAT5B (signal transducer and activator of transcription 5B)
- ACO2 (aconitase 2)
- EXO5 (exonuclease 5)
- UFM1 (ubiquitin fold modifier 1)
- ANAPC5 (anaphase promoting complex subunit 5)
- CASKIN2 (CASK interacting protein 2)
- CALCA (calcitonin related polypeptide alpha)
- ARHGAP25 (Rho GTPase activating protein 25)
- EPHB1 (EPH receptor B1)
- CYP2D6 (cytochrome P450 family 2 subfamily D member 6 (gene/pseudogene))
- JADE2 (jade family PHD finger 2)
- DIAPH1 (diaphanous related formin 1)
- CRYBB1 (crystallin beta B1)
- EP300 (EP300 lysine acetyltransferase)
- ESS2 (ess-2 spliceosome associated protein)
- ADH7 (alcohol dehydrogenase 7 (class IV), mu or sigma polypeptide)
- DNASE1L1 (deoxyribonuclease 1 like 1)
- RACK1 (receptor for activated C kinase 1)
- ARID5B (AT-rich interaction domain 5B)
- ARIH2 (ariadne RBR E3 ubiquitin protein ligase 2)
- CRYBB2 (crystallin beta B2)
- ARL3 (ARF like GTPase 3)
- ARHGAP44 (Rho GTPase activating protein 44)
- ABI2 (abl interactor 2)
- AGER (advanced glycosylation end-product specific receptor)
- CORO1A (coronin 1A)
- DCP1A (decapping mRNA 1A)
- BUB1 (BUB1 mitotic checkpoint serine/threonine kinase)
- ATP6V1D (ATPase H+ transporting V1 subunit D)
- ATP6V1C1 (ATPase H+ transporting V1 subunit C1)
- LINC01558 (long intergenic non-protein coding RNA 1558)
- BLK (BLK proto-oncogene, Src family tyrosine kinase)
- LPGAT1 (lysophosphatidylglycerol acyltransferase 1)
- CASP3 (caspase 3)
- KAT6A (lysine acetyltransferase 6A)
- FGFR2 (fibroblast growth factor receptor 2)
- ADCY2 (adenylate cyclase 2)
- ACTN4 (actinin alpha 4)
- CADM4 (cell adhesion molecule 4)
- RAB3GAP1 (RAB3 GTPase activating protein catalytic subunit 1)
- CRYBB2P1 (crystallin beta B2 pseudogene 1)
- CD81 (CD81 molecule)
- NRIP1 (nuclear receptor interacting protein 1)
- BABAM2 (BRISC and BRCA1 A complex member 2)
- GAPDH (glyceraldehyde-3-phosphate dehydrogenase)
- EPRS1 (glutamyl-prolyl-tRNA synthetase 1)
- COPB2 (coat protein complex I subunit beta 2)
- CCDC25 (coiled-coil domain containing 25)
- FGA (fibrinogen alpha chain)
- AP1M2 (adaptor related protein complex 1 subunit mu 2)
- COL6A1 (collagen type VI alpha 1 chain)
- BTG3 (BTG anti-proliferation factor 3)
- JMJD6 (jumonji domain containing 6, arginine demethylase and lysine hydroxylase)
- PTPRF (protein tyrosine phosphatase receptor type F)
- METTL4 (methyltransferase 4, N6-adenosine)
- BIN1 (bridging integrator 1)
- ACYP2 (acylphosphatase 2)
- CD24 (CD24 molecule)
- PDE4DIP (phosphodiesterase 4D interacting protein)
- CYP2A7P1 (cytochrome P450 family 2 subfamily A member 7 pseudogene 1)
- CAPN1 (calpain 1)
- CDHR1 (cadherin related family member 1)
